CPC014 A549 24H-hy-50878-10.0
Homo sapiens, Enrichr library LINCS L1000 Chem Pert

Set type: genes differentially expressed after treatment with a drug or compound
Resource: https://clue.io/

Up-regulated or higher (67):
ABCA5, ABCA6, ACTB, ADAP1, ALG12, ANK2, ANXA2P1, ANXA2P2, APOE, ARHGAP35, ASCL1, ATP2B1, BHLHE40, C6orf62, CASP6, CAV2, CCDC144A, CCKBR, CD4, CHRDL1, CLASP2, CLCN7, COCH, COL4A3, COMMD4,
CRISP1, CSNK1A1, DENR, DNM1L, DPT, DSG2, ELP4, EN1, ETV2, FBXO24, FERMT2, FRS2, FUBP1, GNB5, HERC5, HNRNPA3, HTR3A, IL16, ITGB5, KAT8, KBTBD11, KCNK5, KIAA0509, LMO4, LOC220594,
MSH6, NAV2, NAXD, NCAPD3, NIPSNAP1, NOTCH1, NOVA2, PATJ, PKP3, PLS1, PPFIBP2, PPIA, PPP1R17, PPP2R5D, RABL6, RAD50, SLC25A46

Down-regulated or lower (56):
CMAS FXYD3 ECEL1 LRP10 CHML CES3 CD86 EED ATP6V1D DFFB CBLB LAMB4 ADCK2 ATF4 CYP2D6 PARP2 GAP43 SATB1 STAT5B ZC2HC1C BTD DUSP3 CASP2 CHD3 RBM15B
THAP11 ASRGL1 ADCY2 FIRRM EID1 BCLAF1 RSU1 HNRNPH2 ATXN7L1 GPX7 CACNA1I OR10J1 CIAO3 OXCT1 EIF4EBP1 ACTB REEP4 SNCA DAXX CDK10 GUCY1A2 HAMP AMH AP1M2 GFI1B
FOLH1 ADCY1 ATG9A CCNC ADGRE3 JMJD6
